BRD-K79239947_PF 573228_A375_24_h_3.33_um
Homo sapiens, Harmonizome dataset LINCS L1000 CMAP Signatures of Differentially Expressed Genes for Small Molecules

Set type: small molecule perturbation
Association: gene-small molecule associations by differential expression of gene following small molecule perturbation
Measurement: gene expression by L1000 assay

Increased expression (33):
1060P11.3, ANXA9, ATF3, BZW2, CDC42, CFB, CSRP1, DAB2, G3BP1, GBP1, H2BC12L, HNMT, IGF2BP3, IGFBP2, IL13RA1, LAPTM4B, MEIS1, MYOF, PDCD4, PIR, PRKAR2B, PSPH, SHTN1, SIGIRR, SIRT3,
SLC67A1, SNX2, SOCS2, SPON1, SSPN, SUB1, SULT1A1, ZFPM2

Decreased expression (57):
ACKR3, ADGRL2, ALDH1A3, AQP3, AUTS2, AXL, BCL2A1, BPIFA1, CA12, CD24, CD59, CD9, CEACAM5, CEACAM6, CLPTM1, CLPX, CSRP2, CXCL1, CXCL6, CXCL8, CYP2A6, EIF4G1, ELK3, EZR, FABP5,
FKBP11, GALNT14, HCAR3, HEATR1, IGFBP4, IGFBP7, IL1RN, IRS2, KCNJ15, KIT, KRT14, LTF, LYPD3, MARCO, NAMPT, NFIB, PHKA1, RCBTB2, RGS2, S100A12, S100A2, S100A8, S100P, SERPINB3, SLC39A8,
SOD2, SPRR1A, SPRR3, TCN1, TEX10, TFF3, THBS4
